# 5194442-6558

Organism: Homo sapiens
Source: Harmonizome dataset CMAP Signatures of Differentially Expressed Genes for Small Molecules
Set type: small molecule perturbation
Association: gene-small molecule associations by differential expression of gene following small molecule perturbation
Measurement: gene expression by microarray

Increased expression (99):
AGAP2, AKR1C1, AKR1C2, AKR1C3, AMT, ANKRD12, ANXA1, ARHGAP4, ARTN, ASAP3, ATXN2L, BCL2L11, BICD1, BIN1, BMP7, C3orf52, CA4, CCDC9, CCPG1, CDK12, CFAP410, CHAC1, COQ7, CRTC1, DDIT3,
DNAJB9, DST, ESR1, ETV5, EXOC7, FOSL1, GABPA, GCLM, GLIPR1, GLRX, GPR137, GRB10, HLA-C, HLA-DMA, HMOX1, HSPA1L, HSPA6, IL15RA, IL1R1, IRS2, JAG2, KAT8, KDM5A, LHX6, LRP12,
LYN, MAP1S, MAP2K7, MCM3AP, MED16, MEF2A, MINK1, MIR22HG, MT1F, NALF1, NCR1, NDRG1, NFYA, NMT2, NOL12, NT5DC3, OSGIN1, P2RY6, PADI1, PBXIP1, PCDHB3, PDE3B, PMAIP1, PTP4A3, RAB35,
RALGDS, RAPGEF2, RARA, RBM19, RGS12, ROM1, RPRM, SETD1A, SLC26A2, SLC7A11, SPTAN1, SYDE1, SYNE3, TJAP1, TNFSF9, TRABD, TSC22D4, TSPAN9, TXNRD1, USP34, ZNF141, ZNF189, ZNF43, ZSCAN12

Decreased expression (98):
- PLP2 (proteolipid protein 2)
- GOLGA8B (golgin A8 family member B)
- CCDC121 (coiled-coil domain containing 121)
- PLTP (phospholipid transfer protein)
- PGCKA1 (PDCD10 and GCKIII kinases associated 1)
- SLC44A1 (solute carrier family 44 member 1)
- TSPAN1 (tetraspanin 1)
- CLMN (calmin)
- SH3GLB2 (SH3 domain containing GRB2 like, endophilin B2)
- IGBP1 (immunoglobulin binding protein 1)
- ALDH18A1 (aldehyde dehydrogenase 18 family member A1)
- ST3GAL5 (ST3 beta-galactoside alpha-2,3-sialyltransferase 5)
- H2AC17 (H2A clustered histone 17)
- ITGA3 (integrin subunit alpha 3)
- TMEM230 (transmembrane protein 230)
- SH3TC1 (SH3 domain and tetratricopeptide repeats 1)
- TOMM22 (translocase of outer mitochondrial membrane 22)
- ARHGEF6 (Rac/Cdc42 guanine nucleotide exchange factor 6)
- TGFBRAP1 (transforming growth factor beta receptor associated protein 1)
- ZNF665 (zinc finger protein 665)
- DDA1 (DET1 and DDB1 associated 1)
- SLC67A1-AS (SLC67A1 antisense RNA)
- GDE1 (glycerophosphodiester phosphodiesterase 1)
- AGBL5 (AGBL carboxypeptidase 5)
- KCNK12 (potassium two pore domain channel subfamily K member 12)
- CD34 (CD34 molecule)
- PIN1 (peptidylprolyl cis/trans isomerase, NIMA-interacting 1)
- TTPAL (alpha tocopherol transfer protein like)
- ZNF606 (zinc finger protein 606)
- MRPL2 (mitochondrial ribosomal protein L2)
- GAMT (guanidinoacetate N-methyltransferase)
- HLA-J (major histocompatibility complex, class I, J (pseudogene))
- MAGI1 (membrane associated guanylate kinase, WW and PDZ domain containing 1)
- ZNF205 (zinc finger protein 205)
- YIPF5 (Yip1 domain family member 5)
- EIF2AK2 (eukaryotic translation initiation factor 2 alpha kinase 2)
- GLI3 (GLI family zinc finger 3)
- SLC2A10 (solute carrier family 2 member 10)
- C1orf56 (chromosome 1 open reading frame 56)
- ST20 (suppressor of tumorigenicity 20)
- C14orf93 (chromosome 14 open reading frame 93)
- PIGH (phosphatidylinositol glycan anchor biosynthesis class H)
- SCMH1 (Scm polycomb group protein homolog 1)
- PLA2G10 (phospholipase A2 group X)
- CWF19L1 (CWF19 like cell cycle control factor 1)
- VIPR1 (vasoactive intestinal peptide receptor 1)
- LOC100131532 (uncharacterized LOC100131532)
- RNF43 (ring finger protein 43)
- LMBR1L (limb development membrane protein 1 like)
- HPN (hepsin)
- PPIP5K1 (diphosphoinositol pentakisphosphate kinase 1)
- DTX2 (deltex E3 ubiquitin ligase 2)
- PARG (poly(ADP-ribose) glycohydrolase)
- ZNF623 (zinc finger protein 623)
- NAV2 (neuron navigator 2)
- EFNA1 (ephrin A1)
- HOXC4 (homeobox C4)
- H2BC4 (H2B clustered histone 4)
- THBS3 (thrombospondin 3)
- FSTL3 (follistatin like 3)
- SUV39H2 (SUV39H2 histone lysine methyltransferase)
- TICAM1 (TIR domain containing adaptor molecule 1)
- KCNS1 (potassium voltage-gated channel modifier subfamily S member 1)
- ECHDC1 (ethylmalonyl-CoA decarboxylase 1)
- VPS9D1 (VPS9 domain containing 1)
- METTL16 (methyltransferase 16, RNA N6-adenosine)
- LCP1 (lymphocyte cytosolic protein 1)
- DENND2B (DENN domain containing 2B)
- ZBTB22 (zinc finger and BTB domain containing 22)
- MB (myoglobin)
- CCP110 (centriolar coiled-coil protein 110)
- AIDA (axin interactor, dorsalization associated)
- PAFAH1B2 (platelet activating factor acetylhydrolase 1b catalytic subunit 2)
- WDR4 (WDR4 tRNA N7-guanosine methyltransferase non-catalytic subunit)
- GIT1 (GIT ArfGAP 1)
- KLHDC3 (kelch domain containing 3)
- OSGEPL1 (O-sialoglycoprotein endopeptidase like 1)
- ZNF253 (zinc finger protein 253)
- PIM2 (Pim-2 proto-oncogene, serine/threonine kinase)
- NOS1AP (nitric oxide synthase 1 adaptor protein)
- MVD (mevalonate diphosphate decarboxylase)
- CFAP44 (cilia and flagella associated protein 44)
- LMO2 (LIM domain only 2)
- TMEM120B (transmembrane protein 120B)
- ARAF (A-Raf proto-oncogene, serine/threonine kinase)
- KCTD15 (potassium channel tetramerization domain containing 15)
- LOC642236
- MAN2A1 (mannosidase alpha class 2A member 1)
- TNFRSF12A (TNF receptor superfamily member 12A)
- TUBA3C (tubulin alpha 3c)
- SCML2 (Scm polycomb group protein like 2)
- BRIP1 (BRCA1 interacting DNA helicase 1)
- TMEM53 (transmembrane protein 53)
- CHRM3 (cholinergic receptor muscarinic 3)
- POGK (pogo transposable element derived with KRAB domain)
- ODF2 (outer dense fiber of sperm tails 2)
- PTDSS2 (phosphatidylserine synthase 2)
- CDK5 (cyclin dependent kinase 5)
